# Genes Changed In hESCs After ATF7IP Knock Down GSE118088

Organism: Homo sapiens
Source: Enrichr library HDSigDB Human 2021
Set type: gene signatures collected for Huntington's disease research
Resource: https://www.hdinhd.org/

Genes (1278):
AAK1, AATF, ABCA2, ABCG1, ABHD5, ABHD8, ACAA2, ACAT2, ACKR3, ACSM1, ACTA1, ACTA2, ACTC1, ADAMTS16, ADAMTS18, ADAMTS6, ADAMTS7, ADAMTS9, ADCYAP1, ADGRG1, ADGRG2, ADGRG5, ADGRL3, AGPAT2, AHSA2P,
AIFM2, AIFM3, AK4, AK4P3, AKAP6, AKIRIN1, ALDH1A1, ALDH1A3, ALPK2, AMBN, AMER2, AMIGO2, AMOTL2, AMY1A, AMY1B, AMY1C, AMY2A, AMY2B, ANGPT1, ANGPT2, ANK2, ANKRD1, ANKRD28, ANKRD6, ANO1,
ANO3, ANO4, ANP32B, ANTXR1, ANTXR2, ANXA1, ANXA11, ANXA4, AOC3, AP1S2, APBA1, APCDD1, APELA, APLNR, APLP1, APOLD1, ARFGEF3, ARG2, ARHGAP10, ARHGAP15, ARHGAP22, ARHGAP24, ARHGAP25, ARHGAP29, ARHGAP42,
ARHGEF17, ARID5B, ARK2C, ARL4C, ARMH4, ARRDC3, ARX, ASNS, ASS1, ASXL3, ATG16L2, ATP2B1, ATP8B3, AURKC, AZIN2, B3GALT1, BACE2, BACH2, BAG2, BAHCC1, BAIAP3, BARHL1, BASP1, BBS5, BCHE,
BCL11A, BCL6, BCO1, BCOR, BEND3, BEST2, BEX1, BEX2, BGN, BHLHE40, BID, BLVRA, BMI1, BMP4, BMP5, BMP7, BMPR1B, BNC2, BNIP3, BOC, BST2, BTG2, BUB1B-PAK6, C1GALT1, C1QTNF6,
C1R, C1S, CA2, CABLES1, CABP7, CACNA2D1, CADM1, CALB1, CALN1, CAMK2N1, CAMK4, CAPN13, CAPN6, CARD11, CAVIN3, CBS, CBX4, CBX8, CCBE1, CCDC191, CCDC57, CCDC6, CCDC69, CCDC80, CCDC92,
CCKBR, CCL2, CCND1, CCNE1, CCNG2, CD24, CD248, CD47, CD82, CDCA7L, CDH10, CDH11, CDH12, CDH13, CDH2, CDH20, CDH6, CDH8, CDK20, CDON, CDYL, CEBPZ, CELF2, CELF3, CEMIP2,
CERCAM, CFAP77, CFAP91, CGB1, CGB2, CGB3, CGB5, CGB7, CGB8, CGN, CGNL1, CHCHD4, CHDH, CHGA, CHKB, CHL1, CHN1, CHRM3, CHST15, CHST4, CHTF18, CKMT1A, CKMT1B, CLDN1, CLEC11A,
CLEC18A, CLEC18B, CLEC18C, CLGN, CLIP4, CLUH, CLVS1, CNDP2, CNKSR2, CNMD, CNTFR, CNTN6, CNTNAP2, CNTNAP3, CNTNAP3B, CNTNAP3C, CNTNAP5, COL11A1, COL1A2, COL27A1, COL2A1, COL3A1, COL4A2, COL4A6, COL5A2,
COL7A1, COL8A1, COL8A2, COL9A2, COLEC12, COLGALT2, COMMD3, COMMD3-BMI1, CORO2B, COTL1, CPE, CPS1, CPVL, CREB5, CREBRF, CRELD1, CRIP1, CROT, CRTC1, CRYL1, CSAD, CSRNP3, CSRP1, CTBS, CTH,
CTSH, CUEDC1, CXCL5, CXCL6, CXCR4, CXXC4, CYB5R2, CYP2R1, CYP2S1, CYP4X1, DACH1, DACT1, DANCR, DAPK1, DBI, DBP, DCC, DCLK2, DCLK3, DCT, DCX, DDIT4, DEGS1, DENND1B, DENND3,
DENND6B, DESI2, DGKK, DHCR24, DHRS3, DIAPH2, DIO3OS, DIPK1C, DIRAS1, DISP3, DKK1, DLC1, DLG4, DLGAP3, DLK1, DLL1, DMBX1, DMD, DMRT3, DMRTA1, DMRTA2, DMXL2, DNAH6, DNAH7, DNHD1,
DNM1, DOCK8, DPF1, DPP10, DPP4, DRD4, DTD2, DUSP4, DUSP6, DUSP8, DYNC1I1, DYSF, EBF2, EBF3, EDN1, EDNRA, EDNRB, EFCAB3, EFEMP1, EFEMP2, EFHC1, EFHD1, EFNA5, EFNB2, EGF,
EGR1, EGR3, EIF2AK2, EIF4E1B, ELAVL3, ELAVL4, ELFN1, ELK4, ELOVL2, EMP3, EMX1, EMX2, EMX2OS, ENC1, ENO3, ENPP2, EOMES, EPCAM, EPHA2, EPHA3, EPHA7, EPHA8, EPHB1, EPHB3, EPN3,
ERBB3, ERBB4, ESRP2, ETNK2, ETS1, ETV5, EYA4, F10, F2RL2, FABP3, FABP5, FABP5P3, FABP6, FABP7, FAM107A, FAM149A, FAM171B, FAM181A, FAM20A, FAM3B, FAR2, FAT4, FBLN7, FBN1, FBRS,
FBXL14, FBXL2, FER1L4, FERMT1, FEZF1, FEZF2, FGD5, FGF2, FGF8, FGF9, FGFBP3, FILIP1L, FJX1, FKBP9, FLNC, FLRT3, FLT1, FN1, FOS, FOXG1, FOXI3, FOXK1, FOXO1, FPGT-TNNI3K, FRAT2,
FREM1, FRMD4B, FSCN1, FSIP2, FTCD, FZD1, FZD10, FZD10-AS1, FZD3, G3BP2, GABBR1, GAD1, GADD45A, GADD45B, GADD45G, GALNT10, GALNT3, GALNT6, GAS1, GASK1B, GATA3, GBX2, GDAP1, GDF7, GDPD2,
GFRA1, GLB1L3, GLI3, GLIPR2, GLIS3, GNG11, GNG3, GNG4, GNPTAB, GPC2, GPC3, GPC4, GPC6, GPD2, GPER1, GPM6A, GPM6B, GPR173, GPR176, GPR50, GPR85, GPRIN2, GRAMD1C, GRB10, GREB1,
GREM1, GRHL2, GRHL3, GRIA3, GRIN3B, GUCY1B1, H1-0, H2AC4, H2AC8, H2BC5, HAPLN3, HAS2, HBEGF, HCK, HES1, HES5, HESX1, HEY1, HEYL, HHAT, HIP1R, HMGCLL1, HNMT, HOOK1, HPSE2,
HS3ST2, HS3ST5, HS6ST2, HSD17B14, HTR2C, HTR3A, HTRA1, HYDIN, ICA1, ID4, IDH1, IDO1, IER3, IER5L, IFIT1, IFIT1B, IFNLR1, IFT140, IGDCC3, IGF2, IGFBP2, IGFBP3, IGFBP5, IGSF8, IKBKE,
IKZF2, IL11RA, IL17RD, ILDR2, INPP4B, INSM1, INSR, INTS3, IQGAP3, IRAK2, IRS4, ISY1, ISY1-RAB43, ITGA5, ITIH5, ITM2A, ITPKB, ITPR2, ITPRID2, ITPRIPL1, IZUMO2, JADE2, JAG1, JAKMIP2, JPH1,
JUN, KANK4, KAT2B, KCNA1, KCNC3, KCND2, KCNE4, KCNG3, KCNJ13, KCNJ6, KCNK1, KCNK10, KCNK5, KCNN2, KCTD14, KCTD8, KDM3A, KDM6B, KDR, KEL, KIF1A, KIF26B, KIFC3, KLF11, KLF15,
KLHDC7A, KLHDC8A, KLHL35, KLK8, KLKB1, KMT5A, KRT7, L1TD1, L3MBTL1, LAD1, LAMA1, LAMA4, LAMB1, LAMC3, LAYN, LBH, LCAT, LCK, LDHA, LEF1, LEMD3, LENG8, LFNG, LGALS1, LGALS3,
LGI1, LGI2, LGR5, LHB, LHFPL4, LHFPL6, LHX2, LINC01089, LITAF, LIX1, LMNTD2, LMO1, LMO3, LMX1A, LPAR6, LPGAT1, LRATD1, LRP2, LRRC10B, LRRC4B, LRRC56, LRRTM3, LRRTM4, LSAMP, LTBP2,
LTBP4, LTBR, LYPD1, LYPD6, LYST, MAB21L2, MACROH2A2, MAFB, MAGEL2, MAGI2, MAL2, MALAT1, MAMLD1, MAN2A1, MAN2A2, MAP2, MAP3K21, MAP3K8, MAP7, MAPK11, MAPK15, MAPK8IP2, MARCHF3, MATN3, MBNL2,
MCAM, MDGA1, MECOM, MEDAG, MEF2C, MEGF10, MEGF6, MEIOB, MEIS1, MEIS2, MEIS3, MEIS3P1, MEIS3P2, METRN, METTL25, MFAP3L, MFGE8, MFSD2A, MGAT4C, MICALL2, MICOS10-NBL1, MID1, MIR100HG, MIR9-2HG, MITF,
MLLT6, MMP14, MMP24, MMRN1, MN1, MNMIP1, MOCOS, MOXD1, MPPED1, MPV17L, MRAP2, MSH5, MSRB3, MST1, MST1L, MSX1, MSX2, MT1X, MT2A, MTARC2, MTHFD1, MUSTN1, MVP, MX1, MX2,
MXD3, MXRA8, MYO15B, MYO5C, MYOF, MYOZ3, MZF1, NAALAD2, NABP1, NANOG, NANOGP1, NANOGP8, NANP, NAV2, NAV3, NBL1, NCALD, NCAM1, NCK2, NDRG1, NDRG2, NDST4, NEAT1, NECAB1, NECTIN3,
NEDD9, NEFL, NEFM, NEK6, NELL2, NENF, NEUROD4, NEXMIF, NFIB, NFKBIA, NGFR, NHLH1, NIBAN1, NID1, NID2, NIPA1, NKD1, NLGN4X, NLGN4Y, NLN, NLRP1, NMNAT2, NNAT, NODAL, NOG,
NOL11, NOS1, NOS2, NPFFR2, NPPB, NPTXR, NPY2R, NPY5R, NQO1, NR2E1, NR2F1, NR2F2, NR3C1, NR5A1, NRBP2, NRCAM, NRG1, NRIP1, NRXN3, NSUN5, NSUN5P2, NTN1, NTN4, NTRK2, NTRK3,
NUAK2, OBI1, ODC1, ODF2, OGDHL, OLFM1, OLFM3, OSBPL10, OSBPL6, OSBPL7, OTX1, OVCA2, OXCT1, P4HA1, P4HA2, PACSIN3, PADI3, PAK6, PALLD, PAMR1, PAN2, PANX1, PAPPA, PAPSS2, PAQR5,
PARM1, PARP12, PARP16, PAX2, PAX3, PAX6, PAX7, PCDH17, PCDH18, PCDH19, PCDH7, PCDH9, PCDHA3, PCDHB10, PCDHB11, PCDHB12, PCDHB13, PCDHB14, PCDHB15, PCDHB16, PCDHB3, PCDHB5, PCDHB6, PCDHB7, PCDHB8,
PCDHB9, PCDHGA11, PCDHGA12, PCDHGB4, PCDHGB6, PCDHGB7, PCDHGC3, PCDHGC4, PCK2, PCSK5, PCSK9, PCYT2, PDCL3, PDE10A, PDE1C, PDE3A, PDF, PDGFB, PDGFC, PDK1, PDLIM7, PDPN, PDYN, PDZRN3, PER3,
PFKFB3, PFKFB4, PGK1, PGM2L1, PHACTR2, PHF1, PHLDB2, PI15, PIGW, PIK3R5, PIK3R6, PKD1, PKM, PLA2G2A, PLA2G3, PLA2G6, PLA2R1, PLAAT1, PLAGL1, PLCE1, PLCH2, PLEKHG1, PLK2, PLPP1, PLPPR1,
PLS3, PLXNA2, PLXNC1, PMAIP1, PMEL, PMEPA1, PMP22, PNCK, PNMA2, PNO1, PNPLA3, PODXL, POLR3G, POU3F2, POU3F3, POU4F1, POU5F1, POU5F1B, POU6F2, PPFIA4, PPFIBP2, PPP1R13L, PPP1R3C, PPP1R3E, PRDM16,
PRDM16-DT, PRELID2, PRELP, PREX1, PRICKLE1, PRKCG, PRKX, PRKY, PRMT8, PRNP, PROM1, PROS1, PROX1, PRR14, PRRG1, PRRG4, PRRT2, PRRX1, PRSS23, PRSS35, PRSS53, PRSS8, PRTG, PSMB8, PTH1R,
PTPRD, PTPRM, PTX3, PYCARD, PYGO1, RAB15, RAB17, RAB42, RABGAP1L, RAG1, RAI1, RAMP2, RANBP2, RAPGEF5, RARRES2, RASA4, RASA4B, RAX, RBFOX1, RBM20, RBM3, RCAN3, RCN3, RD3, RDH10,
RDX, RELN, RFTN2, RFX2, RFX4, RGL1, RGMB, RGS5, RHBDD2, RHBDL3, RHOB, RHPN1, RIMBP2, RIMS4, RIN2, RIOX2, RIPOR1, RIPOR2, RN7SK, RNASEH2B, RND3, RNF152, RNF157, RNF43, RNPC3,
ROBO2, ROBO3, ROR2, RPL22L1, RPS6KA3, RPS6KA6, RRAS2, RRP36, RRP7A, RRP7BP, RSPO1, RSPO2, RSPO3, RTL1, RTL5, RTN1, RTN4RL1, RUNX1T1, S100A10, S100A11, S100A14, S100A16, S1PR1, S1PR3, SACK1F,
SAMD4A, SAMD5, SAXO4, SC5D, SCG3, SCN9A, SCNN1A, SCRT1, SCUBE1, SCUBE2, SCUBE3, SEC14L5, SEC31B, SELENOP, SEMA3C, SEMA6D, SENP7, SEPHS1, SEPTIN3, SEPTIN5, SERINC5, SERPINA5, SERPINB6, SERPINE1, SETBP1,
SETD7, SEZ6L, SFI1, SFRP1, SFRP2, SFXN5, SGK2, SGTB, SH2D5, SHC3, SHD, SHISA3, SIPA1L2, SIT1, SIX3, SIX6, SKIDA1, SKIL, SLC12A8, SLC15A3, SLC16A3, SLC22A3, SLC24A2, SLC24A3, SLC25A12,
SLC25A21, SLC27A6, SLC2A1, SLC2A14, SLC2A3, SLC30A1, SLC30A3, SLC35F2, SLC37A1, SLC38A1, SLC38A5, SLC39A14, SLC39A4, SLC43A1, SLC44A1, SLC48A1, SLC60A2, SLC7A3, SLC7A7, SLC8A1, SLIT1, SLIT2, SLIT3, SLITRK5, SLITRK6,
SMAD3, SMAD9, SMIM24, SMOC1, SMOC2, SMPD1, SMPD3, SMPDL3B, SMTN, SMYD2, SNAI2, SNCG, SNTB1, SNTG2, SORBS2, SORCS1, SORCS2, SOST, SOX1, SOX15, SOX3, SOX4, SOX5, SOX6, SOX9,
SP140, SP140L, SP8, SPAG17, SPAG4, SPATS2L, SPEF2, SPHK1, SPHK2, SPOCK1, SPOCK2, SPON1, SPRED2, SPRY2, SPSB4, SPTBN2, SRGAP3, SSBP2, SSC5D, SSPOP, SSTR1, ST14, ST18, ST6GALNAC5, ST8SIA2,
ST8SIA3, STARD9, STEAP2, STEAP3, STK32B, STMN3, STMN4, STOM, STOX2, SULF1, SULT1A1, SULT1A2, SULT1A3, SULT1A4, SUN2, SV2C, SVEP1, SVIL, SWAP70, SYCP2L, SYK, SYNE1, SYT10, SYT17, SYT2,
SYT5, SYTL2, TAC3, TACR3, TAF13, TAGLN, TAGLN3, TAP2, TARS1, TAS2R4, TBC1D30, TBC1D9, TC2N, TCIM, TCL1B, TEK, TENM2, TENT5B, TERF1, TESC, TFAP2A, TFAP2B, TFPI, TGFB1, TGFB2,
THBS3, THRB, THSD7A, TIMP3, TKTL1, TLE4, TMC1, TMCO4, TMEFF2, TMEM132B, TMEM132C, TMEM132D, TMEM132E, TMEM169, TMEM26, TMEM64, TMPRSS2, TMPRSS9, TMSB15A, TMX1, TNC, TNFAIP1, TNFRSF11A, TNFRSF8, TNIK,
TNMD, TNNI3K, TNRC18, TOGARAM2, TOM1L2, TOX, TPBG, TPCN1, TPPP3, TRH, TRIB2, TRIM45, TRIM50, TRIM54, TRMT9B, TRNP1, TRPC4, TRPM8, TRPV6, TSHZ2, TSKS, TSPAN18, TSPEAR, TSR1, TTBK1,
TTC21A, TTC29, TTC3, TTC34, TTC39A, TTC9, TTLL3, TUBA4A, TUBB2A, TYRP1, UAP1L1, UCHL1, UGP2, UNC5C, UNC80, UPK3B, USH1G, UTP14A, UTP14C, UVSSA, VAV3, VEPH1, VIL1, VIPR1, VPS13C,
VRTN, VSNL1, VSX2, VTCN1, WASF3, WDR17, WDR27, WDR72, WDTC1, WFDC2, WFIKKN2, WHRN, WLS, WNT1, WNT10B, WNT2B, WNT3, WNT3A, WNT4, WNT5B, WNT7B, WNT8B, WSB1, XDH, XKR7,
YJEFN3, ZBED6, ZBTB16, ZBTB37, ZCCHC12, ZCCHC18, ZDHHC11, ZDHHC11B, ZDHHC22, ZEB1, ZEB1-AS1, ZEB2, ZFAND5, ZFHX3, ZFHX4, ZFP3, ZFP36L1, ZFP36L2, ZIC1, ZIC4, ZMAT4, ZNF385B, ZNF436, ZNF467, ZNF488,
ZNF503, ZNF516, ZNF703

Study: GSE118088
